# 3-aminobenzamide-590

Organism: Homo sapiens
Source: Harmonizome dataset CMAP Signatures of Differentially Expressed Genes for Small Molecules
Set type: small molecule perturbation
Association: gene-small molecule associations by differential expression of gene following small molecule perturbation
Measurement: gene expression by microarray

Increased expression (100):
RUNX1, RBM14, DELE1, EML2, CC2D1A, DLX2, CAV1, NCAPH2, KCNAB1, FASTK, CYP1B1, NPR2, PLEKHG6, PBX1, SLC17A4, CBFA2T2, TAOK2, PIGV, LIAS, EGR3, IL1RN, DEFA5, ATP13A2, RGS17, MAPK3,
NPRL2, FXR2, RXRB, FGFR3, HOXC10, ACAN, IKBKE, OCRL, NR4A1, MEF2A, IQSEC1, PAQR6, KLF4, SIGMAR1, FOXRED2, ZNF821, KDELR3, SZRD1, ARL6IP5, H4C11, EPN1, GPR107, FOXC1, ADD2, MUL1,
MYBL1, OXLD1, LRRN3, NR2F6, CYP1A1, ESR1, FGFR1, TPRA1, NPPA, BCR, PLSCR3, FUT6, RAD54L, MT1H, SIDT2, PRPH, EPAS1, PRB1, CENPT, PLCXD1, ZNF783, NCOA1, TRADD, ZNF266, TSLIG2,
DERL1, SHMT1, TGFBRAP1, TNFRSF21, TMEM135, TRMO, UQCC1, SLC30A1, LPP, UMPS, RUSF1, IRF7, MT1HL1, AMBRA1, NAAA, GALK1, TRD, GADD45B, IDO1, RRP1B, HIF1AN, ADARB1, RNF208, COL18A1, LANCL1

Decreased expression (99):
ACSF2, ACVR2B, ADAMTS9, ADAMTSL4, ALDH2, APH1A, ARID3A, BCORL1, CA9, CARTPT, CATSPERZ, CD82, CIC, CLEC4E, CSN2, CWC25, DECR2, DONSON, DPEP1, DRP2, DUSP22, DUSP5, ECT2, ENTPD3, ENTREP3,
EPHA2, FAM171A1, FBXL6, FGFBP1, FOXD1, FZD2, GGNBP2, GMPPB, GP6, GPRC5D, GPX2, GRPR, GUSBP3, HOXC5, ID3, INTS9, IP6K1, IRF2, ITPKB, JOSD1, LMBR1L, LOC642236, LRRC15, LUZP4, MACROH2A2,
MAGOHB, MEIS3P1, METTL8, MICU2, MIS18A, MON1B, MT3, NOTCH1, NR1H2, NTNG1, OR1D2, PACC1, PHLDA2, PRELID3B, PRODH2, PRPF38B, PRPH2, PTPRE, PTPRT, PUS7L, PXN, RAB4B, RAMP3, RASAL1, RFPL3,
SCPEP1, SELL, SIRT1, SLC20A2, SLC39A7, SLC5A2, SLC7A9, SP1, SPRY1, TARBP1, THRB, TJP2, TMEM223, TMPRSS5, TP53BP1, TP53I3, UAP1L1, UGGT1, VAV1, VIPR1, WASF2, WDR5B, ZBED1, ZNF143
